Organism: Homo sapiens
Source: Harmonizome dataset LINCS L1000 CMAP Signatures of Differentially Expressed Genes for Small Molecules
Set type: small molecule perturbation
Association: gene-small molecule associations by differential expression of gene following small molecule perturbation
Measurement: gene expression by L1000 assay

Increased expression (16):
ADIRF, AKR1C1, AKR1C2, ANPEP, CCL20, CHI3L1, GPNMB, H1-2, HMOX1, KCNJ15, MAN1A1, NQO1, PLIN2, RNASE4, SULF1, TXNRD1

Decreased expression (9):
CDK4, HSPA8, HSPA1A, SLPI, SRPX, DNAJB1, PLEKHA5, HMGA2, RBP1

Gene list: BRD-K88868628_-666_A375_6.0_h_10.0_um
